Set: BRD-K41895714_AS-605240_HME1_3_h_1.11_um
Species: Homo sapiens
Database: Harmonizome dataset LINCS L1000 CMAP Signatures of Differentially Expressed Genes for Small Molecules
Set type: small molecule perturbation
Association: gene-small molecule associations by differential expression of gene following small molecule perturbation
Measurement: gene expression by L1000 assay

Increased expression (24):
- TSC22D3 (TSC22 domain family member 3)
- ID3 (inhibitor of DNA binding 3)
- ABCC4 (ATP binding cassette subfamily C member 4 (PEL blood group))
- PCDH9 (protocadherin 9)
- S100P (S100 calcium binding protein P)
- S100A8 (S100 calcium binding protein A8)
- KAZN (kazrin, periplakin interacting protein)
- TUBB6 (tubulin beta 6 class V)
- CYP1A1 (cytochrome P450 family 1 subfamily A member 1)
- CBS (cystathionine beta-synthase)
- ABHD4 (abhydrolase domain containing 4, N-acyl phospholipase B)
- NFKBIA (NFKB inhibitor alpha)
- CYP1B1 (cytochrome P450 family 1 subfamily B member 1)
- FGFR3 (fibroblast growth factor receptor 3)
- RHOBTB3 (Rho related BTB domain containing 3)
- LTF (lactotransferrin)
- MAGEA3 (MAGE family member A3)
- IRF4 (interferon regulatory factor 4)
- IRS2 (insulin receptor substrate 2)
- GADD45B (growth arrest and DNA damage inducible beta)
- VGLL1 (vestigial like family member 1)
- SLPI (secretory leukocyte peptidase inhibitor)
- ASS1 (argininosuccinate synthase 1)
- RDX (radixin)

Decreased expression (45):
1060P11.3 ARL4C AZGP1 BCHE CD44 CHIC2 CST1 CXCL14 CXCL9 DNAJC12 DPYSL3 DUSP4 DUSP6 ENC1 F2RL1 FOSL1 G0S2 HMGA2 HNMT IER3 IL1B ITGA6 MAFF MLPH MYC
NDRG1 PCP4 PHLDA1 PHLDA2 PLAT PTGS2 RNF128 SEL1L3 SFN SFRP1 SNAP25 SOX9 SPP1 SPRY2 SPRY4 STC1 STX1A TM4SF1 TRBC1 TRIB2
